# BRD-K68336408_tyrphostin-AG-1478_PC3_24_h_0.04_um

Organism: Homo sapiens
Source: Harmonizome dataset LINCS L1000 CMAP Signatures of Differentially Expressed Genes for Small Molecules
Set type: small molecule perturbation
Association: gene-small molecule associations by differential expression of gene following small molecule perturbation
Measurement: gene expression by L1000 assay

Increased expression (28):
1060P11.3, AZU1, C2CD2L, CA1, CD74, CD9, CLCA4, DIPK1A, ELANE, KBTBD11, KLK2, KLK3, LXN, MPO, MS4A3, MYB, PLAC8, PRG2, PRTN3, RARRES1, RETREG1, RNASE2, RPS6KA1, S100P, SLC2A3,
TARP, TRAPPC6A, VCAN

Decreased expression (30):
- AKR1B1 (aldo-keto reductase family 1 member B)
- ALCAM (activated leukocyte cell adhesion molecule)
- AP1S2 (adaptor related protein complex 1 subunit sigma 2)
- CD47 (CD47 molecule)
- CDC25B (cell division cycle 25B)
- CLU (clusterin)
- COQ8A (coenzyme Q8A)
- CRISP3 (cysteine rich secretory protein 3)
- CXCL14 (C-X-C motif chemokine ligand 14)
- DHRS2 (dehydrogenase/reductase 2)
- DLK1 (delta like non-canonical Notch ligand 1)
- FABP5 (fatty acid binding protein 5)
- FOLR1 (folate receptor alpha)
- GPRC5B (G protein-coupled receptor class C group 5 member B)
- GSTM3 (glutathione S-transferase mu 3)
- HMGN3 (high mobility group nucleosomal binding domain 3)
- IFI27 (interferon alpha inducible protein 27)
- IGHD (immunoglobulin heavy constant delta)
- KRT10 (keratin 10)
- LYPLA1 (lysophospholipase 1)
- MALL (mal, T cell differentiation protein like)
- NSG1 (neuronal vesicle trafficking associated 1)
- PLS3 (plastin 3)
- RBM3 (RNA binding motif protein 3)
- RHOB (ras homolog family member B)
- SPEN (spen family transcriptional repressor)
- STAT3 (signal transducer and activator of transcription 3)
- TSPAN8 (tetraspanin 8)
- XIST (X inactive specific transcript)
- YTHDF1 (YTH N6-methyladenosine RNA binding protein F1)
